# c-Kit-IN-1_C32

Organism: Homo sapiens
Source: Harmonizome dataset Tahoe Therapeutics Tahoe 100M Perturbation Atlas
Set type: drug perturbation
Association: gene-drug perturbation associations by differential expression of gene following drug perturbation
Measurement: gene expression by RNA-seq

c-Kit-IN-1 perturbation in C32 cell line (Tahoe Therapeutics)

Increased expression (100):
- CD109 (CD109 molecule)
- GBE1 (1,4-alpha-glucan branching enzyme 1)
- MDGA2 (MAM domain containing glycosylphosphatidylinositol anchor 2)
- NBAS (NBAS subunit of NRZ tethering complex)
- IMMP2L (inner mitochondrial membrane peptidase subunit 2)
- BACE2 (beta-secretase 2)
- MAGI2 (membrane associated guanylate kinase, WW and PDZ domain containing 2)
- KMT2C (lysine methyltransferase 2C)
- ASPH (aspartate beta-hydroxylase)
- PTPRM (protein tyrosine phosphatase receptor type M)
- NAMPT (nicotinamide phosphoribosyltransferase)
- CPED1 (cadherin like and PC-esterase domain containing 1)
- GPC6 (glypican 6)
- DST (dystonin)
- ST6GALNAC3 (ST6 N-acetylgalactosaminide alpha-2,6-sialyltransferase 3)
- PRELID2 (PRELI domain containing 2)
- CHST11 (carbohydrate sulfotransferase 11)
- IVNS1ABP (influenza virus NS1A binding protein)
- DOCK4 (dedicator of cytokinesis 4)
- SND1 (staphylococcal nuclease and tudor domain containing 1)
- SRPK2 (SRSF protein kinase 2)
- SETBP1 (SET binding protein 1)
- PTPRJ (protein tyrosine phosphatase receptor type J)
- NEDD4L (NEDD4 like E3 ubiquitin protein ligase)
- CABIN1 (calcineurin binding protein 1)
- NAV2 (neuron navigator 2)
- PFKFB4 (6-phosphofructo-2-kinase/fructose-2,6-biphosphatase 4)
- FMN1 (formin 1)
- EXOC4 (exocyst complex component 4)
- KIRREL1 (kirre like nephrin family adhesion molecule 1)
- ANK2 (ankyrin 2)
- INPP4B (inositol polyphosphate-4-phosphatase type II B)
- NUP58 (nucleoporin 58)
- ZNF638 (zinc finger protein 638)
- CDC73 (cell division cycle 73)
- GPHN (gephyrin)
- PRKDC (protein kinase, DNA-activated, catalytic subunit)
- PPFIA4 (PPFI scaffold protein A4)
- STXBP1 (syntaxin binding protein 1)
- COG5 (component of oligomeric golgi complex 5)
- SLC5A3 (solute carrier family 5 member 3)
- PTPRG (protein tyrosine phosphatase receptor type G)
- TNIK (TRAF2 and NCK interacting kinase)
- MGAT5 (alpha-1,6-mannosylglycoprotein 6-beta-N-acetylglucosaminyltransferase)
- PLA2G4A (phospholipase A2 group IVA)
- IL1RAPL1 (interleukin 1 receptor accessory protein like 1)
- KCNQ5 (potassium voltage-gated channel subfamily Q member 5)
- ASAP1 (ArfGAP with SH3 domain, ankyrin repeat and PH domain 1)
- SLC39A11 (solute carrier family 39 member 11)
- CHCHD3 (coiled-coil-helix-coiled-coil-helix domain containing 3)
- PDE4D (phosphodiesterase 4D)
- EGLN1 (egl-9 family hypoxia inducible factor 1)
- SNTB1 (syntrophin beta 1)
- ITPR1 (inositol 1,4,5-trisphosphate receptor type 1)
- HIVEP2 (HIVEP zinc finger 2)
- CTTNBP2 (cortactin binding protein 2)
- SEPTIN9 (septin 9)
- BHLHE40 (basic helix-loop-helix family member e40)
- ZFAND3 (zinc finger AN1-type containing 3)
- ITGBL1 (integrin subunit beta like 1)
- PRKRIP1 (PRKR interacting protein 1)
- NOS1AP (nitric oxide synthase 1 adaptor protein)
- STRIP2 (striatin interacting protein 2)
- RUNX1 (RUNX family transcription factor 1)
- FMNL2 (formin like 2)
- ARFGEF3 (ARFGEF family member 3)
- POM121 (POM121 transmembrane nucleoporin)
- UBE3C (ubiquitin protein ligase E3C)
- GMDS (GDP-mannose 4,6-dehydratase)
- TBC1D22A (TBC1 domain family member 22A)
- UBR5 (ubiquitin protein ligase E3 component n-recognin 5)
- PITPNC1 (phosphatidylinositol transfer protein cytoplasmic 1)
- XRCC5 (X-ray repair cross complementing 5)
- ANO6 (anoctamin 6)
- BIRC6 (baculoviral IAP repeat containing 6)
- NDRG1 (N-myc downstream regulated 1)
- LRMDA (leucine rich melanocyte differentiation associated)
- P4HA1 (prolyl 4-hydroxylase subunit alpha 1)
- USP34 (ubiquitin specific peptidase 34)
- SMG1 (SMG1 nonsense mediated mRNA decay associated PI3K related kinase)
- PTK2 (protein tyrosine kinase 2)
- TRRAP (transformation/transcription domain associated protein)
- AGAP1 (ArfGAP with GTPase domain, ankyrin repeat and PH domain 1)
- HSD17B12 (hydroxysteroid 17-beta dehydrogenase 12)
- PALM2AKAP2 (PALM2 and AKAP2 fusion)
- PAX3 (paired box 3)
- RBFOX2 (RNA binding fox-1 homolog 2)
- ROBO1 (roundabout guidance receptor 1)
- MEIS2 (Meis homeobox 2)
- TBC1D5 (TBC1 domain family member 5)
- MACF1 (microtubule actin crosslinking factor 1)
- RNASE12 (ribonuclease A family member 12 (inactive))
- IL1RAP (interleukin 1 receptor accessory protein)
- ZNF827 (zinc finger protein 827)
- HIF1A (hypoxia inducible factor 1 subunit alpha)
- USP37 (ubiquitin specific peptidase 37)
- FNDC3A (fibronectin type III domain containing 3A)
- NAV1 (neuron navigator 1)
- ANKRD36 (ankyrin repeat domain 36)
- DYNC1H1 (dynein cytoplasmic 1 heavy chain 1)

Decreased expression (100):
GAPDH, VIM, SERPINE2, FN1, MT2A, HSPA5, ACTG1, TMSB10, NLGN1, HLA-B, S100A6, IGFBP5, RPS8, RPLP1, IFI16, PTMA, TNNC1, AKAP12, UBC, TPT1, RPL37A, FTL, RPS6, HSP90B1, RPS12,
RPS3, RPLP2, RPS27A, RPL19, LMNA, RPS19, IER3, WSB1, RPL11, S100A9, RPL35A, RPL26, NPC1, IFITM3, FRMD4A, B2M, MACROD2, ENO1, PDE10A, PKM, TAGLN2, IFI6, TM4SF1, CD63, AHNAK,
RPL34, RPL31, RPS13, RPLP0, GNAS, S100A10, HILPDA, LGALS1, COL19A1, ARL6IP1, TIMP3, RPL12, CTSD, A2M, RPS5, RPL36, RPS24, RPS29, RPL9, ZMYND8, VGF, TAX1BP1, RTN4, RPS17, TMEM158,
CD74, RPL23, ARHGAP5, FTH1, SERPINA3, MTPN, TPI1, HLA-A, TNRC6B, MTDH, RPL13A, RPS23, RPL8, DCT, PTCHD4, CAVIN1, HBP1, RACK1, UQCRB, RPS15, ANXA2, DSTN, RPS14, HSPB1, INPP5F
